# DRG1

Organism: Homo sapiens
Source: CM4AI KOLF21J CRISPRi Gene Perturbation Atlas, Harmonizome

Up-regulated genes (237):
ABLIM3, ADAMTS17, ADARB2, ADH1A, AKR7L, ALK, AMER2, AMIGO1, ANKK1, AOC3, ARHGAP40, ARID2, ASB2, ATG7, ATP13A4, AXDND1, B4GALT4, BEAN1, BTK, C10orf90, C11orf16, C11orf91, C1orf202, C2CD4B, CBX8,
CCDC17, CCL25, CD160, CD1D, CD300LF, CD5, CDCA4, CEACAM1, CENPO, CFAP100, CFAP161, CFHR3, CHST11, CHSY1, CIMAP1D, CLDN34, CLEC12A, CLNK, COX7A1, CPSF4L, CREG2, CRIP1, CRYAA, CTXN2, CTXND1,
CYB5A, CYP2C8, DAO, DCAF4L1, DCUN1D5, DIPK1C, DLX4, DNAJC10, DQX1, DRICH1, DUXA, DYNLL1, EAPP, EXOC3L1, FABP12, FAM209A, FAM240A, FKBP1C, FLI1, FMO3, FMOD, FOXP3, FSTL3, GABRR3, GAGE10,
GLIS3, GNG8, GOLGA6C, GPHRB, GTF3C3, H2BC12L, HAPSTR2, HAS1, HBA1, HEY1, HEYL, HMGB4, HNRNPH1, HSD17B8, HSD3B7, HSDL2, HTR1B, HYDIN, IFIT1, IL19, ILDR2, INCA1, IRAK1, IRF8, ITIH2,
ITPR3, JOSD2, KCNE1, KCNK9, KCNV1, KIAA2013, KIF19, KLK3, KRTCAP2, LCP2, LHX2, LPO, LRRC10B, LRRC38, LRRC74A, LZTS2, MAB21L2, MAGED4, MAP3K7CL, MEIG1, MEIOSIN, MFNG, MLANA, MRPL32, MRPL38,
MS4A6E, MS4A7, MSANTD1, MT1F, MTNR1A, MYO1G, MYOCOS, NCAPD2, NCF1, NDRG1, NELFE, NKX2-6, NOD2, NR2C2, NUTM2A, OR14A2, OVCH2, PAG1, PAX7, PCDHGA4, PCDHGB1, PDCD1, PHOSPHO1, PHYHIP, PKDREJ,
PLGLB1, PLVAP, PNMA6F, PRAM1, PRPH, PTGFR, PTPRM, RAMACL, RASA4, RGS8, RHBDD1, RIMS1, RNF103, RNF133, ROR2, RORC, RPAP3, RPL38, RRH, RSPO3, RTL5, SAFB2, SAYSD1, SCG2, SEMA5B,
SERPINC1, SFRP5, SFTA2, SFXN3, SHBG, SHC4, SHISAL2A, SIAH3, SIM2, SIRPB1, SIRPG, SKA3, SKAP1, SLC25A44, SLC26A1, SLC45A1, SLC4A9, SLC5A11, SMYD1, SPATA46, SPECC1, SPINK13, SPINK6, SPRN, SPRR1B,
SRD5A2, SYCP3, SYT14, TAT, TMED6, TMEM119, TMEM120A, TMEM150B, TMEM255A, TMPRSS12, TMPRSS13, TNFSF13, TOX4, TRAF2, TSHZ1, TSPAN1, TUBB1, UBA7, UBE2QL1, ULBP1, UNKL, UPK3BL2, USP27X, USP46, USP9X,
VWA3A, WDR87, WNK4, ZAP70, ZBTB42, ZBTB5, ZFAND2B, ZIC4, ZNF182, ZNF578, ZNF804A, ZSCAN22
